# CPC012 A549 6H-BRD-K89626439-10.0

Organism: Homo sapiens
Source: Enrichr library LINCS L1000 Chem Pert
Set type: genes differentially expressed after treatment with a drug or compound
Resource: https://clue.io/

Up-regulated or higher (58):
ACO2 ACOX3 ADH5 ALDH18A1 AP3S2 ATF4 ATP11B BIRC2 BTF3 C5 CA4 CALU CEP72 CFHR4 CGREF1 CLEC4A COCH COL8A1 DECR2 DENR DHRS2 ENTREP3 EPS8 FBXO9 FTSJ1
GBE1 GNG11 GNL3L GRIK1 GTF2H3 HDAC6 HHEX ITGB3 KHDRBS3 MAP2K2 MAU2 NCR3 NOSIP NPBWR2 NR2F6 PKP3 PMP22 PMPCA PNLIPRP2 PPP1R14B PRB1 PRY PSMB10 RAE1 ST3GAL6
TATDN2 TGFBR2 TRAPPC3 TRIM13 UBR5 VEGFA WASHC3 XK

Down-regulated or lower (22):
- GABRQ (gamma-aminobutyric acid type A receptor subunit theta)
- ITCH (itchy E3 ubiquitin protein ligase)
- BBIP1 (BBSome interacting protein 1)
- STAMBP (STAM binding protein)
- ZSCAN12 (zinc finger and SCAN domain containing 12)
- CCNF (cyclin F)
- LDAH (lipid droplet associated hydrolase)
- CLINT1 (clathrin interactor 1)
- ZSCAN16 (zinc finger and SCAN domain containing 16)
- ZZEF1 (zinc finger ZZ-type and EF-hand domain containing 1)
- ZNF84 (zinc finger protein 84)
- ALOX5AP (arachidonate 5-lipoxygenase activating protein)
- OR10J1 (olfactory receptor family 10 subfamily J member 1)
- BZW1 (basic leucine zipper and W2 domains 1)
- ATP8B2 (ATPase phospholipid transporting 8B2)
- ADCK2 (aarF domain containing kinase 2)
- ZYX (zyxin)
- AQP1 (aquaporin 1 (Colton blood group))
- ASF1A (anti-silencing function 1A histone chaperone)
- FKBP4 (FKBP prolyl isomerase 4)
- MYO1F (myosin IF)
- IFT74 (intraflagellar transport 74)
